# Profile Liver Mitocdnb Application GSE117425 1

Organism: Mus musculus
Source: Enrichr library RNAseq Automatic GEO Signatures Mouse
Set type: genes differentially expressed between conditions of a GEO RNA-seq study

Up-regulated or higher (250):
1700025G04Rik 1700029F12Rik Ablim3 Abtb2 Ackr3 Acot12 Acot9 Acsl4 Actb Actg1 Adam15 Adcy1 Adcy4 Adgrg3 Agt Ahsg Aldh16a1 Alkbh1 Ankrd50 Apoa1 Aqp1 Armcx5 Arnt Arsg Asl
Atp1b1 Atp6v0e Avpr1a AW549877 Baiap2 Bbs4 Bcl2l11 Bhlhe40 Bhmt2 Bmal1 Bnip3 Brms1 Btg3 C1qtnf6 Carmil1 Ccdc9b Ccnf Cd14 Cd300lg Cd93 Cda Cdc37l1 Cdh5 Cdkn1a Cdo1
Chic2 Cirbp Cited2 Cldn5 Cmtm3 Cntrl Col9a3 Cox19 Cpeb4 Cry2 Ctla2a Cyp27a1 Dbn1 Dcaf13 Dnmt3b Dnttip1 Dot1l Dstn Ednrb Efna1 Ell Elovl5 Emd Epha2 Esam
Etnk2 Etnppl Ets2 Exph5 Fabp4 Fam107a Fam219a Fdx1 Flt1 Fmnl2 Fmo4 Foxf1 Frat1 Furin Fxyd5 Gde1 Rgs16 Gdf2 Gfod1 Gm15280 Gm8893 GM9985 Gmeb1 Got1 Gpc6 Gpcpd1
Gpihbp1 Gpr35 Gpsm1 Gsdmcl2 H1f0 H1f2 H3f3b Hdac5 Hilpda Hjv Hmgb2 Hnrnpa1 Hs6st1 Hspa2 Icam2 Igfbp3 Inafm1 Ing3 Irak2 Isca2 Jaml Kat6b Elk3 Kctd12b Kdm6b
Klb Klf11 Klhdc8a Krt8 Lama5 Lcmt2 Ldb2 Lgals3 Lrfn3 Lrrc32 Lrrfip1 Lyve1 Mafk Map2k6 Map3k6 Mideas Mnt Mgat1 Mrap mt-Nd5 Mt1 Mt2 Myl12a Napa Net1
Nfil3 Nos3 Npm3 Nrip1 Nt5e Nudt4 Or51ab3 Oxa1l Pcif1 Pdlim1 Pla1a Pla2g12a Plaur Plcb4 Plpp1 Plpp6 Pmvk Pnpla3 Ppard Prdm1 Prmt6 Pth1r Pmp22 Rabgap1l Rapgef4
Retreg1 Rffl Rgs2 Rgs20 Rhbdd2 Rhoc Rnf149 RP23-234F23.1 RP24-560O24.2 Rrp1 Saxo6 Sds Scarb1 Sdsl Sec14l4 Serpina3m Serpinb6b Setdb2 Sh2d3c Sh3gl1 Shroom2 Sidt2 Sik3 Slc10a2 Slc16a6
Slc25a15 Slc25a22 Slc25a47 Slc2a1 Slc35a4 Slc35e4 Slc6a12 Smarcd1 Snx21 Sowahb Spred2 Spring1 Sptbn1 Sra1 Srgn Srrd Srsf3 Srxn1 Tbcc Tgfb3 Tgif1 Thbd Tie1 Tinagl1 Tmcc3
Tmem201 Tmem243 Tmem71 Tnfrsf23 Tnk2 Traf3ip2 Trim72 Ttc39c Ttll11 Ubald1 Ube2g2 Ucp2 Unc45a Upp2 Utp14a Vopp1 Vps37b Blm Xirp1 Xpa Zfp292 Zfp36l1 Zfp622 Zfp930

Down-regulated or lower (250):
Mllt11, Msantd2, Zfp473, Zfc3h1, Phf23, Pabpn1, Cebpe, Ccdc117, Zbed4, Mbd1, Stx5a, Ccnl2, Purg, Zfp12, Cyp3a11, Tbc1d2b, Otub2, Gm14296, Fnbp1, Serpina3f, Tti1, Phf10, Syne2, Kat8, Gm16867,
Slc27a3, Ubn2, Paxbp1, Gda, Irf9, Stx17, Unc13a, Ldah, Hacd1, Exd1, Cyp2a5, Kif26b, Khdc4, Capza1-ps1, Jmjd6, Cux2, Mapda, Prkaa1, Slc11a2, Clec4g, Tmem184a, Rbm5, Gm6211, Kctd21, Bag3,
Luc7l3, Recql, Tcp1, P4ha2, Usp21, Tro, Chtf8, Ccdc127, Zfp1002, E2f6, Sirt4, B4galt5, A630001G21Rik, Hapstr1, Zfp790, Cggbp1, Stat2, Gstp2, Prpf39, Zfp970, Clec4a3, Creb1, Cpsf6, Slc18a2, Dll4,
Nr3c2, Tfg, Slc35e3, Usp10, Sox18, Zfp966, Fer1l5, Dcun1d4, Kctd7, Stip1, Atad2, Tifa, Mgme1, Hsph1, Pnisr, Zbtb6, Dnajc22, BC024978, Slc25a19, Psmd5, Snrpa1, Icmt, Cks1b, Nat8f2, Palb2,
Slc49a3, Tubb4b, Xpnpep3, Ttc9c, Fam72a, Cacnb1, Cnot3, Ifi203, Zc3hav1l, AK010878, Txlna, Dnaja1, Zfp809, Sfi1, Rmi1, Tfdp1, Pycr3, Mis12, Bank1, Fgfr1op2, Senp1, Ak4, Serpina3g, Dcun1d2, D030056L22Rik,
Lima1, Oas2, Rragc, Krit1, Ankrd46, Paqr7, Gnrh1, Xpnpep2, Marf1, Oard1, Gm6565, Trim65, Ss18l1, Farp1, Zmym1, Zfp825, Zfp280b, Prdm15, Hnrnph1, Brms1l, Med26, Snap29, Cacybp, Mmd, Pim2,
Tgtp2, Stbd1, Chordc1, Sltm, Ddx6, Traf3, Snx6, Gm14421, Itga10, Camsap1, Kif3c, Mroh6, Stx16, Hsp90aa1, Cpeb1, Cct4, Cdca4, Gm5093, Gm20716, Map3k15, Exog, Atat1, Gm14325, Pdrg1, Slc25a37,
Trim56, Kdm1b, Strbp, Ccng1, Igip, Crk, Cep43, Rmi2, Dgcr8, Zfp758, Wdr97, Matr3, Zfp664, Cflar, Tsku, Otud3, Gm18635, Zranb2, Fnbp4, Nckipsd, Slc5a3, Mtnap1, Akr1c14, Ly75, Zdhhc18,
1600014C10Rik, Iigp1c, Mettl25b, Parp14, Dnajb9, Hars2, Fam199x, Gm4631, Cbx5, Foxk2, Katnbl1, Zfp944, Cyp21a1, Gm12276, Fam167b, Spag1, Ccdc8, Ppp1r13l, Alas1, Mlec, Sox5, Kpna4, Ubfd1, Tubgcp4, Zfp992,
Zc3h7a, Slf2, Golga1, Slc39a9, Rbm15b, Rprd1a, 9430015G10Rik, Zfp872, G2e3, Tmem106a, Upf2, Thap2, Tlr12, Extl3, Eif4g2, Bcorl1, Caml, Dcdc2b, Tmem33, Sorbs1, Fen1, Hspa4, Slc31a1, Uggt2, Txnrd1

Study: GSE117425
